# CPC012 PC3 6H-BRD-K82971429-10.0

Organism: Homo sapiens
Source: Enrichr library LINCS L1000 Chem Pert
Set type: genes differentially expressed after treatment with a drug or compound
Resource: https://clue.io/

Up-regulated or higher (32):
ADH5, APOE, AQP1, ATF1, ATP1A1, ATP2C1, ATXN10, AURKA, BICD2, CARMIL1, CDC25B, CEP83, CLDN7, CSF2RA, DCUN1D4, DDX28, DNAI2, DPP3, DPY19L2P2, FAM149B1, FOXC2, GTSE1, HNRNPH3, HSPH1, IGHM,
KNOP1, MELK, NOS3, PHKB, RAP1GAP, TCF21, USP22

Down-regulated or lower (16):
ITGB5, HFE, MPP3, ID3, MYO1F, ALPG, MAPKAPK2, IDE, CAPNS1, AKR1A1, TPSB2, NTRK2, OLFML2B, ULK2, KRT31, AKIRIN2-AS1
